Perturbed factor: TFAP2C (DataSet_01_150)
Organism: Homo sapiens
Source: KnockTF
Method: differential expression after knockdown or knockout of a transcription factor or cofactor; direction is not given

Most changed genes, in the source's order (500):
KRT8, KRT19, TFF1, SPINT2, S100P, FLJ40504, FBP1, CALML5, TFF3, TACSTD2, SPDEF, BMP7, CLDN7, AGR2, KRT80, RHOD, CA2, CLIC3, FOXA1, TM7SF2, AKR1C2, IGFBP4, BASP1, RAB25, PITX1,
LAD1, STARD10, P4HTM, ALDH3A1, PYCARD, MUC1, EPCAM, CDH1, GAL, CLDN3, KRT81, ASCL2, PLA2G10, PRR15L, S100A9, SULF2, SFN, ALG1L1P, STC2, STMN3, SPARC, LRP3, TJP3, ID1, VAMP8,
SOX3, ABCC3, EFHD1, ELF3, GSTO2, RXRA, PHLDA3, OCIAD2, ARHGEF16, SCNN1A, CYB561, CRABP2, ATF5, LOC100127888, HLA-DRB1, NPEPL1, MDK, GPX2, KRTCAP3, UCP2, ELAPOR1, DCT, HBE1, RPRM, CEBPA,
LRRC26, CITED4, NBPF22P, INPP4B, HLA-DRB5, TYR, ZNF467, FSCN1, FXYD4, GATA3, RIPPLY3, NFKBIA, GPER1, SCARB2, LPAR2, TTC3, CALU, MGP, PRSS8, SELENBP1, ACOT4, GDPD3, JUP, MALL, CEACAM6,
DYNC2I2, LCN2, CORO1A, SLC2A3, KLK11, TFAP2C, SAT1, PRRT3, FAM174B, CRB3, H2AC19, CDKN1A, AP1M2, BCAS3, CAPN9, INHBB, KRT18, NR2F2, XBP1, IAH1, PRRG2, CELSR2, AKR1C3, MAPK13, RAB15,
SULT2B1, CD70, HLA-DMB, LOXL1, MLANA, TYRP1, TGFBI, IGF2BP2, LYPD3, DSTYK, NMB, KDELR3, PROM2, GCHFR, PRSS23, H2AC20, LLGL2, SLC29A3, CCDC136, HSP90B1, SERTAD2, CACNA1H, ZFAND2A, BSPRY, TMEM125,
SCRIB, LFNG, H2AC18, NRIP3, IER5L, KLF9, SYTL1, KRT13, GOLT1A, QPCT, HSD17B8, SH3PXD2A, MYO5A, BCL3, MDH1, GNS, PTTG3P, BACE2, ETV5, ITM2C, IFI16, RAB38, ST3GAL6, DNLZ, ESR1,
TSPAN15, LPIN1, GPNMB, JAM3, ID3, SFRP1, CSPG4, RAI14, ARL6IP5, GRWD1, KRT7, LYPD1, SLC27A1, EEIG1, MAL2, G3BP1, SPRY2, WWC1, BCAS4, PROS1, OVOL2, PKP3, CHCHD6, SUCLG2, H2AX,
RHOQ, A4GALT, DOLPP1, ISOC1, MED22, RAP1GAP, G6PD, ZDHHC4, ST14, TPD52L1, AP1S2, KLF4, TMEM79, TMEM216, DKK1, EPHA1, KLHL35, SH3KBP1, RCN1, SH2B3, EPN3, HLA-DMA, CD44, TUFT1, ZNF106,
SERTAD1, HLA-DRB6, STYXL1, DYNC1LI2, ZNF296, CYP1B1, COPA, TSPAN3, TSTD1, PRCP, TXNIP, FCRLA, MMP9, SULT1A4, SEMA6A, AXL, GPRC5C, ENDOG, GADD45G, GSE1, THOC6, FXYD5, FAM120AOS, TM4SF1, MACROH2A2,
NOL3, OAF, SPATA2L, UCN2, FBXO32, TPP1, CREB3L2, RAMP3, DACT3, SACK1H, SLC25A29, MYH10, WDFY1, SNCA, HRAS, ACAT1, RUSC1, GPR68, NFIX, ST3GAL5, BTN3A2, PLOD1, CORO1C, H19, CLDND1,
TMEM64, SELENOM, COPB2, RBM38, PTTG1, LHX2, CYB561D1, DYNC1I1, LTBP3, TSEN54, CRACR2B, LAMC1, FKBP4, RRS1, NUDT16L1, PRKAR1B, MFGE8, USO1, CPOX, ANXA9, SAMD4A, SNRPN, ANKRD28, UBE2L6, ABHD11,
BIK, ACKR3, ZNF185, MYO10, MYO5C, MSN, HEY2, KRT86, FAM114A1, DPP3, ELMO3, SLC10A3, NHERF1, SNAI2, KLK6, ACO1, CARD10, ENSA, ZBTB42, GPR37L1, PARD6A, ODZ3, NPDC1, PPFIBP1, HLA-B,
CMTM8, OSBP, SLC37A1, FANCG, OGA, NRBP2, TACC1, CRYAB, KIF3C, RNMT, NOTCH3, KCNK6, KLHL24, RNASET2, CPVL, PPP1CA, ICAM3, PLP1, PPM1D, LAMB1, ARHGAP21, IPO4, SLC2A10, ZCCHC24, CSRP2,
SERPINA3, RPS6KA2, CDC50B, CA4, KCNK12, DAB2, TOR3A, ADRM1, BATF, ALYREF, BCHE, GBP2, IRX4, HSD3B7, CDH3, GFPT1, OLFM1, SWAP70, SPRY1, NR2C2AP, TPBG, NUCB2, ARHGEF3, SLC44A1, METTL1,
TIMP2, EHBP1, FNDC3B, COPB1, ASS1, DIPK1B, ZNF277, RET, RGS10, TCEAL9, FASN, LOXL3, HEXB, WIPI1, GLRX, SLC25A4, SH3PXD2B, FGFR3, VAMP5, LDHB, CCN3, CD109, C2CD2, CHMP4A, DNAJB6,
SH3GLB2, QPRT, B2M, RPS6KB1, CMTM7, NUP210L, FSTL1, ADAP1, ZNHIT2, GDF11, DEGS2, RAPGEFL1, GABARAPL1, AQP3, FAT1, TRIM4, HSPA1A, HADHB, MNX1, DOK7, QDPR, SYT11, PRAME, CNTNAP1, PDK4,
G3BP2, CSNK1E, GAGE8, GARS1, NAV1, RRAS, TRMT61A, FGFBP2, AHCYL1, CYP27A1, IFI27L2, OSR2, UFSP2, EIF4A2, EBF3, IGF2BP3, MDP1, IFI35, SMARCD2, PHPT1, SAC3D1, ACSF2, SLC16A6, DCAF6, SIVA1,
EBP, ARRDC1, SDC1, FRG1, ECHDC2, OAT, RNU4ATAC, TMEM163, SNORD68, SERGEF, ATP2A3, TNFRSF12A, SERPINE2, FAM50B, BTG3, TNFRSF14, DDX49, CHCHD5, ZFP36, PWWP2B, CTXN1, RMND5B, PEDS1, NLRP4, MGST3,
DUS1L, SCPEP1, CDC16, ITPR1, ST8SIA1, SLC2A8, NOP16, CAV1, AKR1B1, ZNF219, TAX1BP3, GPC4, LITAF, CAP1, PHACTR1, CCDC74A, LGALS3BP, P2RX7, MAGED1, SURF2, GMFG, GARIN5A, UGT2B7, LMCD1, ULK1
